Set: LJP007 HT29 24H-AZ-628-0.37
Species: Homo sapiens
Database: Enrichr library LINCS L1000 Chem Pert
Set type: genes differentially expressed after treatment with a drug or compound
Resource: https://clue.io/

Up-regulated or higher (138):
- AAMDC (adipogenesis associated Mth938 domain containing)
- ABCG1 (ATP binding cassette subfamily G member 1)
- ACKR3 (atypical chemokine receptor 3)
- ADD3 (adducin 3)
- AFF1 (ALF transcription elongation factor 1)
- AGR2 (anterior gradient 2, protein disulphide isomerase family member)
- AKR1C3 (aldo-keto reductase family 1 member C3)
- ALDH1A1 (aldehyde dehydrogenase 1 family member A1)
- ALDH2 (aldehyde dehydrogenase 2 family member)
- ALOX5AP (arachidonate 5-lipoxygenase activating protein)
- AMACR (alpha-methylacyl-CoA racemase)
- AOC1 (amine oxidase copper containing 1)
- ARMCX1 (armadillo repeat containing X-linked 1)
- ATP5MC2 (ATP synthase membrane subunit c locus 2)
- ATP9A (ATPase phospholipid transporting 9A)
- BASP1 (brain abundant membrane attached signal protein 1)
- BDH2 (3-hydroxybutyrate dehydrogenase 2)
- BEX1 (brain expressed X-linked 1)
- BTG1 (BTG anti-proliferation factor 1)
- BTG2 (BTG anti-proliferation factor 2)
- C14orf132 (chromosome 14 open reading frame 132)
- C2CD5 (C2 calcium dependent domain containing 5)
- CALML4 (calmodulin like 4)
- CAMK2N1 (calcium/calmodulin dependent protein kinase II inhibitor 1)
- CAPG (capping actin protein, gelsolin like)
- CAPN3 (calpain 3)
- CCNG2 (cyclin G2)
- CCPG1 (cell cycle progression 1)
- CEACAM5 (CEA cell adhesion molecule 5)
- CEACAM6 (CEA cell adhesion molecule 6)
- CES2 (carboxylesterase 2)
- CSRP2 (cysteine and glycine rich protein 2)
- CTSA (cathepsin A)
- DAB2 (DAB adaptor protein 2)
- DDX17 (DEAD-box helicase 17)
- DEFB1 (defensin beta 1)
- DNM1 (dynamin 1)
- DYNLRB1 (dynein light chain roadblock-type 1)
- EGFL6 (EGF like domain multiple 6)
- ERBB2 (erb-b2 receptor tyrosine kinase 2)
- ERBB3 (erb-b2 receptor tyrosine kinase 3)
- FCGBP (Fc gamma binding protein)
- FOXN3 (forkhead box N3)
- FOXO4 (forkhead box O4)
- FXYD3 (FXYD domain containing ion transport regulator 3)
- GALC (galactosylceramidase)
- GLRX (glutaredoxin)
- GREM1 (gremlin 1, DAN family BMP antagonist)
- GRN (granulin precursor)
- GSDMB (gasdermin B)
- GSN (gelsolin)
- GSTP1 (glutathione S-transferase pi 1)
- H1-2 (H1.2 linker histone, cluster member)
- H2AC6 (H2A clustered histone 6)
- H2AC8 (H2A clustered histone 8)
- H2BC5 (H2B clustered histone 5)
- H2BC8 (H2B clustered histone 8)
- HEPH (hephaestin)
- HES1 (hes family bHLH transcription factor 1)
- HLA-B (major histocompatibility complex, class I, B)
- HLA-E (major histocompatibility complex, class I, E)
- HLA-F (major histocompatibility complex, class I, F)
- HLA-G (major histocompatibility complex, class I, G)
- HSPB1 (heat shock protein family B (small) member 1)
- IDS (iduronate 2-sulfatase)
- IGBP1 (immunoglobulin binding protein 1)
- IGFBP2 (insulin like growth factor binding protein 2)
- IRF9 (interferon regulatory factor 9)
- ITM2A (integral membrane protein 2A)
- ITM2C (integral membrane protein 2C)
- KLHL24 (kelch like family member 24)
- LCN2 (lipocalin 2)
- LCP2 (lymphocyte cytosolic protein 2)
- LGALS3 (galectin 3)
- LIMK2 (LIM domain kinase 2)
- LY75 (lymphocyte antigen 75)
- LYZ (lysozyme)
- MAF (MAF bZIP transcription factor)
- MAOA (monoamine oxidase A)
- MDK (midkine)
- MGST3 (microsomal glutathione S-transferase 3)
- MINDY1 (MINDY lysine 48 deubiquitinase 1)
- MTUS1 (microtubule associated scaffold protein 1)
- MVP (major vault protein)
- NIPSNAP1 (nipsnap homolog 1)
- NREP (neuronal regeneration related protein)
- NUPR1 (nuclear protein 1, transcriptional regulator)
- OLFM4 (olfactomedin 4)
- OPTN (optineurin)
- ORAI3 (ORAI calcium release-activated calcium modulator 3)
- PBLD (phenazine biosynthesis like protein domain containing)
- PCMTD2 (protein-L-isoaspartate (D-aspartate) O-methyltransferase domain containing 2)
- PDCD4 (programmed cell death 4)
- PDZK1IP1 (PDZK1 interacting protein 1)
- PHYH (phytanoyl-CoA 2-hydroxylase)
- PIK3IP1 (phosphoinositide-3-kinase interacting protein 1)
- PIK3R1 (phosphoinositide-3-kinase regulatory subunit 1)
- PLCB4 (phospholipase C beta 4)
- POF1B (POF1B actin binding protein)
- PROM1 (prominin 1)
- PRR15L (proline rich 15 like)
- PTGER4 (prostaglandin E receptor 4)
- QPRT (quinolinate phosphoribosyltransferase)
- RETREG1 (reticulophagy regulator 1)
- RGS1 (regulator of G protein signaling 1)
- RPS27L (ribosomal protein S27 like)
- RSRP1 (arginine and serine rich protein 1)
- S100A11 (S100 calcium binding protein A11)
- SCPEP1 (serine carboxypeptidase 1)
- SGK1 (serum/glucocorticoid regulated kinase 1)
- SH3BGRL (SH3 domain binding glutamate rich protein like)
- SLC26A2 (solute carrier family 26 member 2)
- SLC2A3 (solute carrier family 2 member 3)
- SLC3A1 (solute carrier family 3 member 1)
- SLPI (secretory leukocyte peptidase inhibitor)
- SOX4 (SRY-box transcription factor 4)
- SPATA20 (spermatogenesis associated 20)
- SULT1C2 (sulfotransferase family 1C member 2)
- SYNE2 (spectrin repeat containing nuclear envelope protein 2)
- TFF3 (trefoil factor 3)
- TMSB15A (thymosin beta 15A)
- TNFSF10 (TNF superfamily member 10)
- TOX3 (TOX high mobility group box family member 3)
- TPP1 (tripeptidyl peptidase 1)
- TRIM2 (tripartite motif containing 2)
- TTC3 (tetratricopeptide repeat domain 3)
- TTC39A (tetratricopeptide repeat domain 39A)
- TUBA1A (tubulin alpha 1a)
- TXNIP (thioredoxin interacting protein)
- TXNL4B (thioredoxin like 4B)
- UCP2 (uncoupling protein 2)
- USH1C (USH1 protein network component harmonin)
- VIM (vimentin)
- VNN1 (vanin 1)
- WDTC1 (WD and tetratricopeptide repeats 1)
- WFDC2 (WAP four-disulfide core domain 2)
- WLS (Wnt ligand secretion mediator)
- YPEL5 (yippee like 5)

Down-regulated or lower (83):
DDX21, MCM4, DDX10, PNO1, PHLDA2, SRM, BOP1, EIF5A, RFC3, POLR1G, PPAT, IER3, TRIP13, DUSP6, DKC1, MYC, IPO5, TUSC3, ABCE1, CHEK2, AGPAT5, HPRT1, SLC7A1, FOSL1, SRP72,
GRWD1, HSPA8, PLK1, EREG, ASNS, CTNNAL1, ELOVL6, SYNCRIP, DUSP5, DPH2, PHLDA1, MMP7, HSPH1, NOP16, NME1, BAG2, RCC1, PAICS, EIF4E, MCM6, SLC7A5, HSPD1, GRPEL1, CCDC86, CDC20,
JADE2, METTL1, LDLR, TM4SF1, PUS7, ODC1, DKK1, CDK1, RPP40, BYSL, LAP3, SEH1L, SLC25A32, GINS2, CCNA2, C7, S100A2, RRS1, SFN, ENOPH1, CD52, NOLC1, SLC5A6, GLIPR1, CTPS1,
FABP5, DTL, POLE2, FST, MCM10, CDC6, SLBP, TIPIN
